# Ixazomib citrate_HEC-1-A

Organism: Homo sapiens
Source: Harmonizome dataset Tahoe Therapeutics Tahoe 100M Perturbation Atlas
Set type: drug perturbation
Association: gene-drug perturbation associations by differential expression of gene following drug perturbation
Measurement: gene expression by RNA-seq

Ixazomib citrate perturbation in HEC-1-A cell line (Tahoe Therapeutics)

Increased expression (100):
HSP90AA1, FTL, HSP90AB1, GAPDH, B2M, MT2A, HSPA8, RPS6, RPS3, UBC, RPL12, RACK1, TPT1, RPS8, SQSTM1, HSPD1, PTMA, MYH9, RPS19, RPL35A, BHLHE40, EIF1, RPL32, RPL26, ZFP36L1,
ACTG1, NPM1, APLP2, PPP1R15A, RPL19, TMSB4X, ENO1, RPS12, EEF1G, LAMB3, LDHA, RPS27A, EIF4A2, RPL11, RPL13A, RPL18, TOP2A, RPS14, ARL6IP1, PGK1, RPLP0, SFTPA2, KTN1, SCD, UBXN4,
RPL14, RPL7, RPL34, RPL35, DDIT4, TPI1, RPS2, RPL23, RPS5, CLU, CNBP, APP, SET, RPL31, ERO1A, ELF3, S100A9, YBX1, KMT2E, NCKAP1, RSRC2, RPLP2, TMBIM6, PPP2R2A, TAPBP,
P4HA1, SRRM1, WDR45B, RPS27, RAD23B, RSL1D1, GOLGA4, PABPC1, TMA7, UPP1, POTEF, RPS13, KIF5B, ERRFI1, RPL8, CSDE1, RIOK3, BNIP3, H1-0, RPL15, RPL36, PSMA7, DNAJC7, RPS29, NAMPT

Decreased expression (100):
PRELID2, RAD51B, ASPH, AGAP1, FNDC3B, IMMP2L, LPP, UBE2E2, DCBLD2, PSD3, FHIT, SIPA1L3, ALCAM, ZBTB20, SMYD3, SVIL, OSBPL10, BRIP1, EGFR, ITGB8, HMGA2, MACROD2, LRBA, DIAPH3, TBC1D5,
VCL, DLC1, RHEX, BICD1, NF1, ATXN1, PCSK5, PTPRK, WWOX, PMEPA1, RBMS3, ATG7, CREB5, FLNB, FNIP1, ANKRD11, IGF2BP2, DLG1, RUNX1, PTK2, LIMCH1, CTBP2, DENND1A, GBE1, ECT2,
INTS6, DSCAML1, PAX8, TTC3, MBD5, CDK13, GPR39, SHANK2, TBC1D22A, PCED1B, EXOC4, EHBP1, TBL1XR1, BBX, ZNF638, NEDD4L, AEBP2, ZSWIM6, GNB1, WWC1, IARS1, TRIO, HERC4, SSH2, SMAD3,
ERBIN, ZNF609, RFC3, FER, MYO1E, ANKRD17, BPTF, CCDC138, TBC1D8, EPB41L2, PATJ, SPATA13, RNF213, TJP1, EXT1, PLCB4, ITGA3, SUMF1, UBASH3B, SMURF2, ASAP1, TEAD1, USP34, PHLDB2, ZFHX3
